# CPC020 VCAP 24H-cladribine-10.0

Organism: Homo sapiens
Source: Enrichr library LINCS L1000 Chem Pert
Set type: genes differentially expressed after treatment with a drug or compound
Resource: https://clue.io/

Up-regulated or higher (140):
ABCA5, ABCA6, ABCE1, ABHD5, ACSBG1, ADAM20, ADAMTS9, ADGRA2, ADM, ADSL, AGPAT3, AGPAT4, AKR1C1, AKT3, AMD1, ANK2, ANKRD12, ANO10, AP2B1, AP3S2, APOC1, APOE, APPBP2, ARFGEF1, ATP1A1,
ATP2A3, ATP5F1D, ATXN7L1, BBS7, BTN3A2, C2orf68, C2orf72, C6orf62, CACTIN, CASKIN2, CBX8, CCDC33, CCDC40, CCL5, CD47, CD84, CDHR5, CERS4, CHRNA4, CLCN7, CLEC4M, CLU, CMAS, CNOT4, CPNE3,
CPS1, CREB1, CREB3L1, CREBBP, CREBZF, CRTC3, CRY2, CST6, CTRL, CYLD, CYSLTR2, DAG1, DAPK2, DCAF11, DCLK1, DCP1A, DDIT4, DDR2, DDX19A, DNAH6, DPAGT1, DTX2, DUSP7, EED, EFR3B,
EHMT1, EPB41L1, EPRS1, ERC2, ERG, FEZ2, FLNA, FLT1, FOLH1, GABRG2, GAPDH, GAR1, GP9, GULP1, H2AC4, H4C4, HADHA, HEG1, HEMK1, HESX1, HFE, HLF, HPCA, IGFBP1, IL1B,
IQGAP1, KHDC4, LHCGR, LILRA6, MRM1, MRPS16, MVB12B, NALF2, NR1H2, NUBP2, PDIA6, PKIG, PLXDC1, PLXNA1, PLXND1, PPP1R14B, PPP2R5D, PRDX3, PTPRC, RAB31, RERGL, RGS5, RNASEH2A, RNMT, RPL18,
RSRP1, SATB1, SIKE1, SLC22A1, SLC3A2, SNCA, SOX11, SSTR3, SYK, TAPBPL, TGFBR2, TRAM2, XBP1, ZNF132, ZNF768

Down-regulated or lower (61):
- ABCC5 (ATP binding cassette subfamily C member 5)
- ACAA2 (acetyl-CoA acyltransferase 2)
- ADRA1A (adrenoceptor alpha 1A)
- AIF1 (allograft inflammatory factor 1)
- AJAP1 (adherens junctions associated protein 1)
- ANKRD36BP2 (ankyrin repeat domain 36B pseudogene 2)
- ARHGEF17 (Rho guanine nucleotide exchange factor 17)
- ATP5MJ (ATP synthase membrane subunit j)
- BAD (BCL2 associated agonist of cell death)
- BAHCC1 (BAH domain and coiled-coil containing 1)
- BTN3A1 (butyrophilin subfamily 3 member A1)
- CA5BP1 (carbonic anhydrase 5B pseudogene 1)
- CAPN2 (calpain 2)
- CD47 (CD47 molecule)
- CD84 (CD84 molecule)
- CDKN2A (cyclin dependent kinase inhibitor 2A)
- CEACAM3 (CEA cell adhesion molecule 3)
- CNIH1 (cornichon family member 1)
- COMMD8 (COMM domain containing 8)
- DAXX (death domain associated protein)
- DDX6 (DEAD-box helicase 6)
- DLGAP1 (DLG associated protein 1)
- DPP6 (dipeptidyl peptidase like 6)
- DRP2 (dystrophin related protein 2)
- DTNA (dystrobrevin alpha)
- FAM234B (family with sequence similarity 234 member B)
- FKBP4 (FKBP prolyl isomerase 4)
- GPATCH3 (G-patch domain containing 3)
- GRK3 (G protein-coupled receptor kinase 3)
- HAO2 (hydroxyacid oxidase 2)
- HAVCR1 (hepatitis A virus cellular receptor 1)
- HINT1 (histidine triad nucleotide binding protein 1)
- HROB (homologous recombination factor with OB-fold)
- HTR2C (5-hydroxytryptamine receptor 2C)
- HTR3A (5-hydroxytryptamine receptor 3A)
- IL16 (interleukin 16)
- ITGB5 (integrin subunit beta 5)
- KCNN1 (potassium calcium-activated channel subfamily N member 1)
- LOX (lysyl oxidase)
- MAU2 (MAU2 sister chromatid cohesion factor)
- MYL9 (myosin light chain 9)
- NEU2 (neuraminidase 2)
- NR0B1 (nuclear receptor subfamily 0 group B member 1)
- NR0B2 (nuclear receptor subfamily 0 group B member 2)
- OGFOD1 (2-oxoglutarate and iron dependent oxygenase domain containing 1)
- OXCT1 (3-oxoacid CoA-transferase 1)
- PLEKHH3 (pleckstrin homology, MyTH4 and FERM domain containing H3)
- RAI14 (retinoic acid induced 14)
- RNASEH1 (ribonuclease H1)
- RPN1 (ribophorin I)
- SMNDC1 (survival motor neuron domain containing 1)
- STAT5B (signal transducer and activator of transcription 5B)
- TFDP1 (transcription factor Dp-1)
- URI1 (URI1 prefoldin like chaperone)
- ZNF10 (zinc finger protein 10)
- ZNF783 (zinc finger protein 783)
- ZNF787 (zinc finger protein 787)
- ZNF79 (zinc finger protein 79)
- ZNHIT2 (zinc finger HIT-type containing 2)
- ZNHIT3 (zinc finger HIT-type containing 3)
- ZNHIT6 (zinc finger HIT-type containing 6)
